CPC006 A673 6H-BRD-K43620258-80.0
Homo sapiens, Enrichr library LINCS L1000 Chem Pert

Set type: genes differentially expressed after treatment with a drug or compound
Resource: https://clue.io/

Up-regulated or higher (115):
ADAM23, ADAMTS7, ADCY2, ADH5, AIF1, ALDH7A1, ANP32A, AP2S1, ARID1A, ARID4B, ARIH1, ASB4, ASGR1, ASMT, ASMTL, ASMTL-AS1, ASRGL1, ATF5, ATP9A, ATRAID, AZU1, BAZ2A, BIN3-IT1, BLOC1S1, BNIP3L,
BTF3P11, C1orf115, C2CD5, C5, CA14, CAPN1, CBLL1, CCL25, CD4, CDH3, CDH6, CEBPD, CNTN1, COCH, COL19A1, COQ8A, CPA4, CROCC, CTF1, CUL5, DCAF10, DDX19A, DDX60, DGCR11, DHRS12,
DHX38, DKFZP434A062, DLEC1, DNAH9, DRD2, DSN1, DYNC2LI1, EHD2, ENSA, ENTREP3, EPN2, EPOR, F7, FAM149B1, FBN1, FBXL12, FRS3, FSD1, GATA3, GDI2, GPD2, GREM2, GRID2, GRIK1, GYS1,
GZMA, HEMK1, HESX1, HOMER2, HSD17B11, HTR3A, IL6ST, INHBE, ITFG2, ITGA4, JUN, KHDRBS1, MAIP1, MEAK7, MNAT1, MVB12B, NPM1, NR1H2, NRL, ODAD2, PCDH7, PODNL1, PPAT, PPP2R5D, PSMB10,
PTPRF, PYGL, RHOV, RPA2, SLC27A3, SPATA6, STX4, STXBP2, TCF3, TJP1, TUBB6, UBE2C, UBQLN2, UTP14A, XK

Down-regulated or lower (73):
ABCF3, ABCG1, ACO2, ADRA1A, ADSS2, AJAP1, ALDH9A1, ALDOA, APOA1, APOE, APOOL, APPBP2, ASF1A, B4GALT4, B9D2, BCAN, BEX4, CA5BP1, CACNA1C, CASP1, CCL18, CCL5, CDC14A, CDKN2A, CLEC1B,
CLNS1A, COG7, COL18A1, CORO1A, CST5, CXXC1, CYBB, DAXX, EEF1A1, EGFR, ETS1, FAM131B, G6PC2, GATA1, GJB5, GPX1, HNF4A, HUS1, ID4, KLHL20, LRFN4, MMP1, MRPL24, NEU2, NOS2,
NPAS1, NPR2, NR0B1, NR0B2, NR2E3, NTRK2, PKLR, PLEKHH3, PLSCR1, PRMT2IP, PRUNE1, PTPA, PTPRC, PVR, RAB11FIP2, TALDO1, TANC2, TIMELESS, TMEM109, TMEM8B, VGLL4, ZNHIT2, ZNHIT6
